Organism: Homo sapiens
Source: Harmonizome dataset CMAP Signatures of Differentially Expressed Genes for Small Molecules
Set type: small molecule perturbation
Association: gene-small molecule associations by differential expression of gene following small molecule perturbation
Measurement: gene expression by microarray

Increased expression (100):
- PRKCQ (protein kinase C theta)
- CLEC10A (C-type lectin domain containing 10A)
- FH (fumarate hydratase)
- KLK8 (kallikrein related peptidase 8)
- TLN2 (talin 2)
- B3GAT1 (beta-1,3-glucuronyltransferase 1)
- S100A12 (S100 calcium binding protein A12)
- BMP7 (bone morphogenetic protein 7)
- IL1B (interleukin 1 beta)
- TSPAN7 (tetraspanin 7)
- SLC10A1 (solute carrier family 10 member 1)
- PDE6A (phosphodiesterase 6A)
- SLC1A1 (solute carrier family 1 member 1)
- GOSR1 (golgi SNAP receptor complex member 1)
- PALM (paralemmin)
- TRIM5 (tripartite motif containing 5)
- IFT56 (intraflagellar transport 56)
- MST1R (macrophage stimulating 1 receptor)
- CHRNA2 (cholinergic receptor nicotinic alpha 2 subunit)
- TCTN1 (tectonic family member 1)
- MFAP5 (microfibril associated protein 5)
- SH3GL3 (SH3 domain containing GRB2 like 3, endophilin A3)
- ADAMTS6 (ADAM metallopeptidase with thrombospondin type 1 motif 6)
- CLIC5 (CLIC family member 5)
- GNG13 (G protein subunit gamma 13)
- FST (follistatin)
- NDRG2 (NDRG family member 2)
- NNAT (neuronatin)
- ITGB8 (integrin subunit beta 8)
- ELOVL6 (ELOVL fatty acid elongase 6)
- TMEM176A (transmembrane protein 176A)
- LGALS4 (galectin 4)
- ALK (ALK receptor tyrosine kinase)
- SEC23IP (SEC23 interacting protein)
- LNPEP (leucyl and cystinyl aminopeptidase)
- FAM30A (family with sequence similarity 30 member A)
- NPAT (nuclear protein, coactivator of histone transcription)
- PUS7L (pseudouridine synthase 7 like)
- CDK19 (cyclin dependent kinase 19)
- BBOF1 (basal body orientation factor 1)
- PCDHB6 (protocadherin beta 6)
- TAP2 (transporter 2, ATP binding cassette subfamily B member)
- KLK6 (kallikrein related peptidase 6)
- ADAM5 (ADAM metallopeptidase domain 5 (pseudogene))
- CLDN17 (claudin 17)
- IFNA14 (interferon alpha 14)
- IL22 (interleukin 22)
- RBKS (ribokinase)
- RPRM (reprimo, TP53 dependent G2 arrest mediator homolog)
- GP2 (glycoprotein 2)
- MYCBP (MYC binding protein)
- SCAMP1 (secretory carrier membrane protein 1)
- CHRNA9 (cholinergic receptor nicotinic alpha 9 subunit)
- NIPSNAP3B (nipsnap homolog 3B)
- PRB1 (proline rich protein BstNI subfamily 1)
- SH2D2A (SH2 domain containing 2A)
- GPATCH3 (G-patch domain containing 3)
- LUZP1 (leucine zipper protein 1)
- TCP10L (t-complex 10 like)
- ZNF528 (zinc finger protein 528)
- AVPR1B (arginine vasopressin receptor 1B)
- TBX21 (T-box transcription factor 21)
- KANK1 (KN motif and ankyrin repeat domains 1)
- SULT2B1 (sulfotransferase family 2B member 1)
- CIITA (class II major histocompatibility complex transactivator)
- CNMD (chondromodulin)
- UPK2 (uroplakin 2)
- ATXN8OS (ATXN8 opposite strand lncRNA)
- CD34 (CD34 molecule)
- IL11 (interleukin 11)
- FOXA2 (forkhead box A2)
- STAT5A (signal transducer and activator of transcription 5A)
- LPP (LIM domain containing preferred translocation partner in lipoma)
- KRT85 (keratin 85)
- TNFAIP8 (TNF alpha induced protein 8)
- CASZ1 (castor zinc finger 1)
- B4GALT6 (beta-1,4-galactosyltransferase 6)
- ZC3H7B (zinc finger CCCH-type containing 7B)
- MMP27 (matrix metallopeptidase 27)
- PDE1C (phosphodiesterase 1C)
- OPCML (opioid binding protein/cell adhesion molecule like)
- HSD17B3 (hydroxysteroid 17-beta dehydrogenase 3)
- CYP2B7P (cytochrome P450 family 2 subfamily B member 7, pseudogene)
- LCP1 (lymphocyte cytosolic protein 1)
- KCNH2 (potassium voltage-gated channel subfamily H member 2)
- MAOA (monoamine oxidase A)
- FBXW10B (F-box and WD repeat domain containing 10B)
- PDE8B (phosphodiesterase 8B)
- RIMS2 (regulating synaptic membrane exocytosis 2)
- KCNQ2 (potassium voltage-gated channel subfamily Q member 2)
- RBM5 (RNA binding motif protein 5)
- RBM4B (RNA binding motif protein 4B)
- IFNA4 (interferon alpha 4)
- OAS2 (2'-5'-oligoadenylate synthetase 2)
- KDM5D (lysine demethylase 5D)
- NCAM1 (neural cell adhesion molecule 1)
- ADAMTS13 (ADAM metallopeptidase with thrombospondin type 1 motif 13)
- TNKS (tankyrase)
- TRAF4 (TNF receptor associated factor 4)
- UBA7 (ubiquitin like modifier activating enzyme 7)

Decreased expression (95):
AP1G2 APOC2 ARPIN ATP13A2 BICRA BSCL2 C11ORF48 C2CD5 C4BPA CA11 CCNL2 CD96 CDK3 CHAC1 CHN1 CLDN15 CWF19L1 CYBRD1 DCBLD2 DGKD DHX8 DNAJB2 DZANK1 EDC4 EFNA1
EXTL1 EYA3 FER FKBPL FUT8 GLMN GMEB1 GNAI2 GORASP1 HELLS HIRIP3 ID3 IFIT2 JMJD4 KCTD7 KIAA0319L KIFC1 KLF15 KLHL21 LPCAT1 LUZP2 MAPKBP1 MAS1 MTNAP1 MUL1
MYBPC3 NFKBIA ORC2 PCNT PECR PGM3 PHC1 PISD PKN1 PLEKHF1 PODXL2 PSMB8 QSOX1 RAB4B RFWD3 RNF25 RPL39L SEC22A SIAH2 SLC25A28 SLC6A15 SMARCD3 SMPD2 STXBP2 SURF2
TAF12 THAP11 TMEM127 TNNT1 TOE1 TRAF2 TRIM25 TSKU USP39 WASHC3 WDR13 WDR18 WDR46 ZC3H12A ZFP36 ZKSCAN4 ZMAT5 ZNF580 ZNRD2 ZXDC

Gene set: SC-58125-507
